Gene list: Cushing Adipose Term Glucocorticoids GSE66446 1
Species: Homo sapiens
Database: Enrichr library RNAseq Automatic GEO Signatures Human
Study: GSE66446
Set type: genes differentially expressed between conditions of a GEO RNA-seq study

Up-regulated or higher (250):
WSB2 PTGER3 CKAP2 DLAT TOMM70 RAB2A SCD KCMF1 GCLC FANCI INSIG1 TUBA8 POLQ COL5A3 ACAA2 LAMB3 FADS2 MRPS10 ENO1 AP2S1 NSF ARHGAP11A DTX1 SLC25A20 PDE4DIP
CDKN2B RSPH3 ABHD12 GET1 TEX2 KIF15 HPSE CCT8 MSMO1 TMEM167A CLPTM1L TFCP2L1 ATP6V1D TENT2 IDE PLBD2 MMP7 UGP2 KRT14 QSOX1 GTF3C6 RAP1GDS1 PTPRG RRM2B TNPO1
C8orf76 SLC25A51 RNF11 EIF5A RETREG1 TAF13 MAPKAP1 SHOC2 MTPN NSDHL SPATA9 UBE2V1 TMT1A ECHDC1 NRCAM AK1 FASN NRDC CDC73 DBI CEP170B LEP USP9X DGAT2 PLOD2
KCNQ3 ALDOC SLC31A1 DCHS2 BUB1 ME1 ZHX1 ACACA PDHB CPEB4 GDI2 APOB ELOVL6 PCSK1 ZNF664 TIMM17A AKAP10 PLCE1 BTBD1 G6PD TBC1D23 BRCC3 PTAR1 E2F1 CKAP5
SH3GLB1 EIF5 FAIM HSD17B4 REEP3 PALS1 ZBTB7B CLTC KPNA4 JHY EIF2S2P4 LRP8 DIAPH2 PEG10 WDR26 WDR7 STRAP CCDC69 TOP2A SEL1L TIGAR AP5M1 VRK2 AHCY HSP90AA1
NNT GOLGA4 ARL8B ATIC WWTR1 OLFM2 OPA1 UEVLD UBQLN1 CCNC MRPL19 ADAMTS12 UCHL3 HSPA9 HTT PSMD14 GLRX3 GHITM IDI1 ANXA1 GPATCH11 HIGD1A ATP2C1 SGK3 ACE2
EFR3A AKR1C1 GPC6 VKORC1L1 ATP6V1A IQCJ-SCHIP1 STK39 AP4E1 RMDN3 ESPL1 MYBL2 MCTS1 BLTP2 LDHAP7 TLK1 RIOK3 BCAP31 SLC25A46 LYPLA1 C2orf69 ASPHD1 SPAG5 E2F3 RHOU DUS2
GID4 RAB5IF FADS1 KIF3B RGS20 APLP2 ARMC8 GPAM ZNF385A USP18 PSMD1 AGGF1 RASGEF1B CMTM4 DHDDS VDAC1 SEC23A SNX3 ETF1 EXOC5 RGCC TMEM170B SCARB2 PDCD4 ZNF106
SLC7A4 LDHB MDFIC LDHA YARS1 BMAL1 SCYL2 SACK1H RNASEL TFRC CERT1 NAA50 FCN3 VTA1 INPP5F NPC1 OSTM1 MRPL13 PLAA MTIF2 TMEM45A ACTR2 TTL RNF14 GMFB
ARHGAP42 MME DHX29 IRAK1 GEN1 HMGCS1 SLC39A8 KRT79 MLEC PALM2AKAP2 KPNA3 MAP3K2 SLC1A4 SLFN5 DHCR24 ZFR NIPA2 EPRS1 MPC2 NSFP1 ATAD2 CANX SPP1 ZYG11B ANLN

Down-regulated or lower (250):
BCL7C ROBO3 CCNJL ARHGEF4 TMEM204 APC2 GPIHBP1 CNNM3 FUS SGF29 NRBP2 PAXX SH2B1 HDAC7 CHERP CROCC DDX51 ANKRD10 AGTR1 NCAM1 MORN1 MAPK8IP3 CYS1 WDFY2 NSUN5P1
HOXA4 TTC14 HSD17B14 IRF7 HOXA3 NRK ZBTB17 NPDC1 BDH2 SLC25A29 VAMP2 RSRP1 WDR90 POGZ CHRNB1 SHC2 RP11-693N9.2 TRIM45 CLDN5 EHMT2 PATZ1 SUN1 KCTD13 CCNL2 WASH3P
MAFK KAT2A NDST2 SGSM2 EGFL7 IDUA GALR1 MLLT6 ANO9 SF3B4 NME3 SOX7 RGL2 CFD APBB3 CIMAP1B PRKG2 RNASEH2C SMAD1 TNFRSF14 AC093162.5 NSUN5 PCBP4 TPRN SEMA6C
LRRCC1 GRAP CXXC1 AP1G2 IFITM2 LENG8 RP11-949J7.8 SEMA4C EEF1D C12orf57 ZNF324 EXD3 TRMT1 N4BP3 SLC41A3 U2AF2 CLASRP WSCD1 GAS6 FZR1 ARHGAP33 ID3 HOXB3 NOP53 TSPYL2
NISCH WDR59 ZNF785 MTMR9LP SEC16B GPX7 MYO15B ZSCAN18 B3GALT4 BST2 TFAP4 SHFL ACSS1 NOS2 CBX7 PNMA3 PNN MIB2 ZNF276 PRR14 OSGEP PPM1F PNISR RUSF1 TTLL3
ARHGAP27 C6orf141 INPP5E ANKRD49 FAM131A LDB1 DUSP7 TSPAN4 KANK3 GPRASP1 FBL ECSCR STRC PHKA1 RAB24 H4C9 CCDC85C PER3 ARRDC1 CPSF6 LUC7L3 SIGIRR AKAP1 MAGEH1 RPS21
CBFA2T3 DVL2 TCHP MAX ARGLU1 ARMCX4 AVPR2 RALGDS SIPA1 CIDEA TRIM22 THAP7 IL3RA EGFL8 CATSPER2 ENDOV FAM229A MUS81 HSPA12B ZFYVE21 TCEA3 PKN3 ABCD4 C1orf21 GPRC5B
IRF9 SPEF2 MEGF6 TINAGL1 BAALC CLK2 TSKS RP4-800G7.2 CELSR3 EFNA1 B4GALNT2 CLUHP3 IRF3 MYOC NOXA1 SELENOM SFRP1 INTS3 PRR3 PPP1R35 CARHSP1 MTA1 CDK10 CHADL LIMS2
C1orf159 MFAP4 PRMT1 INTS11 PAGR1 ZNF496 LENG1 ZNF251 GDI1 ANKZF1 CDIP1 PI16 SNRNP70 ATXN7L2 INKA1 HOXB4 ABCA8 CIRBP LHFPL6 SEPTIN7P2 DCAF15 RAPGEF3 USP20 RASSF10 AXIN1
ZNF783 PHF1 GPR146 ZNF775 PODN EIF3G GAS2 CAPN3 HLA-F UBA7 PARP10 GATD1 BTN3A1 SLC1A7 PDE2A ARHGEF15 CRIP2 GSDMD NOSIP RGS11 FLT3LG CYTH3 P3H2 HID1 RRP7BP
